Organism: Homo sapiens
Source: Enrichr library LINCS L1000 Chem Pert
Set type: genes differentially expressed after treatment with a drug or compound
Resource: https://clue.io/

Up-regulated or higher (104):
- ABCA5 (ATP binding cassette subfamily A member 5)
- ABCA6 (ATP binding cassette subfamily A member 6)
- ACKR4 (atypical chemokine receptor 4)
- ACOT9 (acyl-CoA thioesterase 9)
- ACSF2 (acyl-CoA synthetase family member 2)
- ADAM10 (ADAM metallopeptidase domain 10)
- ADCK2 (aarF domain containing kinase 2)
- ADH5 (alcohol dehydrogenase 5 (class III), chi polypeptide)
- ANK1 (ankyrin 1)
- ANP32A (acidic nuclear phosphoprotein 32 family member A)
- APMAP (adipocyte plasma membrane associated protein)
- APOA1 (apolipoprotein A1)
- APOC4 (apolipoprotein C4)
- AQP1 (aquaporin 1 (Colton blood group))
- ARHGAP35 (Rho GTPase activating protein 35)
- ARHGEF16 (Rho guanine nucleotide exchange factor 16)
- ARID5B (AT-rich interaction domain 5B)
- ARL2BP (ARF like GTPase 2 binding protein)
- ASB4 (ankyrin repeat and SOCS box containing 4)
- ASRGL1 (asparaginase and isoaspartyl peptidase 1)
- ATG9A (autophagy related 9A)
- ATP5F1D (ATP synthase F1 subunit delta)
- ATXN10 (ataxin 10)
- BCR (BCR activator of RhoGEF and GTPase)
- C6orf62 (chromosome 6 open reading frame 62)
- CAPG (capping actin protein, gelsolin like)
- CASR (calcium sensing receptor)
- CASS4 (Cas scaffold protein family member 4)
- CBLL1 (Cbl proto-oncogene like 1)
- CCHCR1 (coiled-coil alpha-helical rod protein 1)
- CCL25 (C-C motif chemokine ligand 25)
- CD244 (CD244 molecule)
- CD40 (CD40 molecule)
- CDC14B (cell division cycle 14B)
- CDC40 (cell division cycle 40)
- CERS4 (ceramide synthase 4)
- CIB2 (calcium and integrin binding family member 2)
- CLDN7 (claudin 7)
- CMAS (cytidine monophosphate N-acetylneuraminic acid synthetase)
- COPS7A (COP9 signalosome subunit 7A)
- COPS8 (COP9 signalosome subunit 8)
- CORIN (corin, serine peptidase)
- DCAF10 (DDB1 and CUL4 associated factor 10)
- DCAF11 (DDB1 and CUL4 associated factor 11)
- DKFZP434A062 (uncharacterized LOC26102)
- DNAI2 (dynein axonemal intermediate chain 2)
- DNASE1L1 (deoxyribonuclease 1 like 1)
- DPT (dermatopontin)
- DSC3 (desmocollin 3)
- DTX2 (deltex E3 ubiquitin ligase 2)
- EMC7 (ER membrane protein complex subunit 7)
- ENDOU (endonuclease, poly(U) specific)
- ENPP1 (ectonucleotide pyrophosphatase/phosphodiesterase 1)
- FAM234B (family with sequence similarity 234 member B)
- GTF2H2B (general transcription factor IIH subunit 2B (pseudogene))
- GUF1 (GTP binding elongation factor GUF1)
- HEATR1 (HEAT repeat containing 1)
- HLA-DRA (major histocompatibility complex, class II, DR alpha)
- HTR5A (5-hydroxytryptamine receptor 5A)
- IDS (iduronate 2-sulfatase)
- IER3IP1 (immediate early response 3 interacting protein 1)
- IFNA2 (interferon alpha 2)
- IFNW1 (interferon omega 1)
- IPO5 (importin 5)
- ITGB4 (integrin subunit beta 4)
- LAMB4 (laminin subunit beta 4)
- LCN2 (lipocalin 2)
- LIMS1 (LIM zinc finger domain containing 1)
- LMO4 (LIM domain only 4)
- LOXL3 (lysyl oxidase like 3)
- LSM14A (LSM14A mRNA processing body assembly factor)
- MAB21L1 (mab-21 like 1)
- MNAT1 (MNAT1 component of CDK activating kinase)
- MVB12B (multivesicular body subunit 12B)
- MYC (MYC proto-oncogene, bHLH transcription factor)
- NOX4 (NADPH oxidase 4)
- NPFF (neuropeptide FF-amide peptide precursor)
- NPM1 (nucleophosmin 1)
- NPM3 (nucleophosmin/nucleoplasmin 3)
- NR0B1 (nuclear receptor subfamily 0 group B member 1)
- NR0B2 (nuclear receptor subfamily 0 group B member 2)
- NR3C1 (nuclear receptor subfamily 3 group C member 1)
- NRG1 (neuregulin 1)
- NTHL1 (nth like DNA glycosylase 1)
- OGT (O-linked N-acetylglucosamine (GlcNAc) transferase)
- PDE4A (phosphodiesterase 4A)
- PHKB (phosphorylase kinase regulatory subunit beta)
- PNMA2 (PNMA family member 2)
- PRPH (peripherin)
- RAD51C (RAD51 paralog C)
- RAP1GAP (RAP1 GTPase activating protein)
- SH3BP5 (SH3 domain binding protein 5)
- SYK (spleen associated tyrosine kinase)
- TAF1D (TATA-box binding protein associated factor, RNA polymerase I subunit D)
- TAOK2 (TAO kinase 2)
- TAX1BP1 (Tax1 binding protein 1)
- TCERG1 (transcription elongation regulator 1)
- TERF2IP (TERF2 interacting protein)
- TMEM230 (transmembrane protein 230)
- TMEM63A (transmembrane protein 63A)
- UBE2C (ubiquitin conjugating enzyme E2 C)
- UBQLN2 (ubiquilin 2)
- ZNF768 (zinc finger protein 768)
- ZNF83 (zinc finger protein 83)

Down-regulated or lower (113):
- COPZ1 (coat protein complex I subunit zeta 1)
- RBM6 (RNA binding motif protein 6)
- CRYZ (crystallin zeta)
- ABCA2 (ATP binding cassette subfamily A member 2)
- DNM1 (dynamin 1)
- GNG11 (G protein subunit gamma 11)
- ACTB (actin beta)
- FBXW7 (F-box and WD repeat domain containing 7)
- ACAA2 (acetyl-CoA acyltransferase 2)
- COPS8 (COP9 signalosome subunit 8)
- ACTR5 (actin related protein 5)
- DENR (density regulated re-initiation and release factor)
- CCKBR (cholecystokinin B receptor)
- CUL4B (cullin 4B)
- UBR7 (ubiquitin protein ligase E3 component n-recognin 7)
- GADD45B (growth arrest and DNA damage inducible beta)
- HNRNPH2 (heterogeneous nuclear ribonucleoprotein H2)
- CAST (calpastatin)
- CPNE3 (copine 3)
- C2CD2 (C2 calcium dependent domain containing 2)
- CAPNS1 (calpain small subunit 1)
- EML3 (EMAP like 3)
- DMPK (DM1 protein kinase)
- CDC14A (cell division cycle 14A)
- KIFBP (kinesin family binding protein)
- ABCC6 (ATP binding cassette subfamily C member 6)
- PLXNA1 (plexin A1)
- EBP (EBP cholestenol delta-isomerase)
- ADGRB3 (adhesion G protein-coupled receptor B3)
- FKBP4 (FKBP prolyl isomerase 4)
- MIF (macrophage migration inhibitory factor)
- EPM2A (EPM2A glucan phosphatase, laforin)
- GPATCH3 (G-patch domain containing 3)
- GPER1 (G protein-coupled estrogen receptor 1)
- ADM (adrenomedullin)
- ADCY1 (adenylate cyclase 1)
- HDAC6 (histone deacetylase 6)
- BABAM2 (BRISC and BRCA1 A complex member 2)
- ARHGEF40 (Rho guanine nucleotide exchange factor 40)
- CMPK1 (cytidine/uridine monophosphate kinase 1)
- CANT1 (calcium activated nucleotidase 1)
- DNAH3 (dynein axonemal heavy chain 3)
- NGRN (neugrin, neurite outgrowth associated)
- ELP5 (elongator acetyltransferase complex subunit 5)
- ACHE (acetylcholinesterase (Yt blood group))
- CHIC2 (cysteine rich hydrophobic domain 2)
- CES3 (carboxylesterase 3)
- ACOT7 (acyl-CoA thioesterase 7)
- DDR2 (discoidin domain receptor tyrosine kinase 2)
- HOXA2 (homeobox A2)
- ESRRA (estrogen related receptor alpha)
- AKTIP (AKT interacting protein)
- PPIG (peptidylprolyl isomerase G)
- CAPN9 (calpain 9)
- DDX3X (DEAD-box helicase 3 X-linked)
- EID1 (EP300 interacting inhibitor of differentiation 1)
- CD47 (CD47 molecule)
- ALMS1 (ALMS1 centrosome and basal body associated protein)
- DEGS1 (delta 4-desaturase, sphingolipid 1)
- CUL4A (cullin 4A)
- MAPKAPK2 (MAPK activated protein kinase 2)
- B2M (beta-2-microglobulin)
- CHL1 (cell adhesion molecule L1 like)
- ASB1 (ankyrin repeat and SOCS box containing 1)
- GBE1 (1,4-alpha-glucan branching enzyme 1)
- ANPEP (alanyl aminopeptidase, membrane)
- SMNDC1 (survival motor neuron domain containing 1)
- OXCT1 (3-oxoacid CoA-transferase 1)
- ALDOA (aldolase, fructose-bisphosphate A)
- CCL19 (C-C motif chemokine ligand 19)
- SESN1 (sestrin 1)
- ABCC8 (ATP binding cassette subfamily C member 8)
- PRSS23 (serine protease 23)
- CDK10 (cyclin dependent kinase 10)
- ARL3 (ARF like GTPase 3)
- ANK2 (ankyrin 2)
- TFDP1 (transcription factor Dp-1)
- CA4 (carbonic anhydrase 4)
- CORO1A (coronin 1A)
- AK2 (adenylate kinase 2)
- HMG20B (high mobility group 20B)
- LRPAP1 (LDL receptor related protein associated protein 1)
- KLHDC8A (kelch domain containing 8A)
- HNRNPD (heterogeneous nuclear ribonucleoprotein D)
- FBLN2 (fibulin 2)
- CLN3 (CLN3 lysosomal/endosomal transmembrane protein, battenin)
- PPIL2 (peptidylprolyl isomerase like 2)
- ACAP1 (ArfGAP with coiled-coil, ankyrin repeat and PH domains 1)
- COL5A1 (collagen type V alpha 1 chain)
- ARHGDIB (Rho GDP dissociation inhibitor beta)
- STAT5B (signal transducer and activator of transcription 5B)
- CAPN1 (calpain 1)
- APEH (acylaminoacyl-peptide hydrolase)
- RECK (reversion inducing cysteine rich protein with kazal motifs)
- ECEL1 (endothelin converting enzyme like 1)
- NUS1P3 (NUS1 pseudogene 3)
- DAXX (death domain associated protein)
- CD300A (CD300a molecule)
- CTNNA1 (catenin alpha 1)
- ATP6V1D (ATPase H+ transporting V1 subunit D)
- CAPRIN1 (cell cycle associated protein 1)
- CLN5 (CLN5 lysosomal BMP synthase)
- CROCCP3 (CROCC pseudogene 3)
- PSMD10 (proteasome 26S subunit, non-ATPase 10)
- HNRNPH3 (heterogeneous nuclear ribonucleoprotein H3)
- C2orf68 (chromosome 2 open reading frame 68)
- EPHB1 (EPH receptor B1)
- RPL18 (ribosomal protein L18)
- ASIC2 (acid sensing ion channel subunit 2)
- SBSPON (somatomedin B and thrombospondin type 1 domain containing)
- ATP5MJ (ATP synthase membrane subunit j)
- CD63 (CD63 molecule)
- APAF1 (apoptotic peptidase activating factor 1)

Gene set: CPC006 LOVO 6H-cot-10b-44.4
